Organism: Homo sapiens
Source: Harmonizome dataset LINCS L1000 CMAP Chemical Perturbation Consensus Signatures
Set type: small molecule perturbation
Association: gene-small molecule associations by differential expression of gene following small molecule perturbation
Measurement: gene expression by L1000 assay

Increased expression (201):
URGCP, IP6K2, ZNF200, ZNF768, CPT2, KATNA1, SEC24C, ICAM5, SLC6A2, GTF2E1, VPS4B, ZNF264, PLLP, CRLF3, PGR, WBP4, ZNF839, DPT, HADHA, SERPINA5, PHKG2, ENDOU, BARD1, IGF1, ETFDH,
CARMIL1, ADGRG2, MTFR1, FBLN2, ILKAP, ALOX12, TWF2, ABHD18, RDH14, DSC2, ASF1B, ASTE1, ZFYVE16, DMTF1, SLC24A3, GHR, PRDM10, AKIRIN1, RBMX2, LMAN2, KLHL27, DAPP1, ZNF44, TAOK1, RNF34,
PLSCR1, SYK, THAP9-AS1, TMEM70, FAABTP, STK17A, CEP152, TMEM39A, USP53, BRD8, GPR157, JADE3, LIN7B, WIF1, MYD88, ADIRF, CHCHD7, KIF3A, EIF4E2, CLIC5, L2HGDH, UPF3B, TBK1, ESR1, GREB1,
ZNF451, ZNF184, HOOK1, HSD11B1, TUBA3D, NEMP1, TSG101, TRIM38, TRAPPC2, VDAC2, LCMT1, SERPINA6, HUS1, COASY, HSD17B7, IFT25, RWDD2A, OAZ2, NAT1, ADCK2, ACAA1, ACTL7A, BUD23, NSUN3, ANKLE2,
ZNF443, STK38, ZNF419, FKBP14, PDYN, DECR1, CNOT4, PHTF2, TRAIP, TAX1BP1, SLC9A6, TRAFD1, PUS3, ATF5, BCL10, STIMATE, MFSD11, ISOC1, C21orf91, IFNAR2, CASP3, SHCBP1L, ZC3H14, PHF20, CAMLG,
MYL2, SEPHS2, NUP42, RETREG3, PKNOX1, TRIM33, SLC30A1, FAM111A, U2AF1, ATOX1, IL10RB, ORC5, NENF, NKIRAS2, MUL1, ORC6, NUDCD3, CENPU, EIF1B, SYNJ1, ERG28, MYL3, RANBP6, IRAK4, RALGAPA1,
TSEN34, SFT2D2, LSAMP, ZNF271P, SEC24A, KDM4A, TTC23, DBF4B, THAP3, LSM8, TNNI3, EXO1, NRBF2, OSR2, SIVA1, TIGAR, VKORC1, DHX58, MPPE1, SNRK, PCMT1, CLEC11A, MRPS31, WNT4, HOXD11,
PCDHGA9, LACTB2, RASL11B, ELOVL1, GRAMD1C, RBBP6, SAR1B, YPEL1, ZNF362, NSF, FBXO9, FIP1L1, AAGAB, ACRV1, ELF4, GUSB, ZNF124, NANS, SLC25A28, SVEP1, ZNF14, ID4, AIFM1, ZNF562, EMC7,
STK3

Decreased expression (208):
DLGAP5 S100A7 MLLT11 BANF1 LINC01963 TP53 COL4A1 OLFML2A ALG8 BIN2 LINC01278 SLC29A1 GPSM3 ARMCX2 HDGF ANXA1 FZD7 TNIK OXSR1 TG PFN1 ROR1 RRAGB ALDH1A1 SLC2A3
MAN1C1 MXRA8 TOR4A LCT TNFSF12 OR7C1 LIMD2 SDAD1 SDR39U1 RUNX2 ANP32A EIF4B GTPBP4 ANP32E AKT3 FLT3LG ZMYND11 LCP2 LY6G5C LAG3 IPO5 CORO2B CNPY3 FTSJ1 CNN3
PPP3R1 SOX9 PMF1 NFKB1 TRDMT1 CAPG CD28 SPRR1B HMGA2 PPP2CB SYDE1 IGFBP4 LAMC1 MRPL9 CD33 MAK16 REPIN1 SPART RBFOX2 FCGBP GABRB2 NCOA2 WSCD2 PTPRJ ATXN10
HECW1 SSBP2 AKT2 SNU13 ZNF532 DDR1 MTARC1 SIPA1L3 VPS35L N4BP3 GIP TAF6 MYO1C SPG21 ACTC1 TLN1 MLLT3 HOXA2 ADD2 PTMA PDE5A PLEKHB1 UBL3 HIVEP3 GSR
MCCC2 PHC1 ARHGEF28 RPS6KA4 YWHAE TTLL1 MYO7A RPH3AL AMELY SREK1 SATB1 IKBKE LRRN3 GFAP ACSS3 ARRB1 FAM86B1 CST4 C2CD3 ADGRF5 DHRS12 MYH9 AKAP6 TCP10L3 CRIM1
FUBP3 MAP1B SLC22A3 SMR3B DMBT1 NNT GJA1 RIC3 COL4A2 PADI4 PIGR LASP1 NME4 AKR1B1 BPY2 SRRM1 GAST PFN2 CD3G TENM4 RBCK1 DYSF SCRN1 PTPRZ1 MRGBP
USP10 CFAP74 THAP12 TRIM16 CHRND PTTG3P TRPA1 NCR3 VAMP2 DZIP3 GDI2 FMO4 EMILIN2 GTF2F2 MDM4 ESRRG NCOR1 CER1 NRSN2 TCIRG1 GSTM4 CNNM1 ITGB2 KCNA3 CD96
FOXE1 ABCA1 EPCIP CRYGA TMCO6 SERBP1 MEA1 HES1 NECTIN3 TSHR SLC14A2 SV2A AKR1B10 IL17A KRT75 HLA-F-AS1 GPHN ENTR1 UBAP2L ARF3 STRN4 KRT81 CDC42SE1 CBX5 PPME1
NBEA MID2 FAM193B GRM1 LINC00652 COTL1 SLC2A4RG ZNF93

Set: BRD-K18558473
